Organism: Homo sapiens
Source: Harmonizome dataset CM4AI KOLF21J CRISPRi Gene Perturbation Atlas
Set type: gene perturbation
Association: gene-gene perturbation associations by differential expression of gene A following perturbation of gene B
Measurement: gene expression by RNA-seq

Increased expression (286):
ASIC4, TNFAIP6, SCN3B, SPNS2, CST6, PTPRC, ATG9B, FAM86B2, PYGO1, WNT5B, ANXA8, GDPD5, GPR37L1, CYP2C18, POMC, TCEA3, WFDC10B, KCNC2, B3GNT9, HRH1, DNAI3, CRYGS, MSH4, TEX29, CABCOCO1,
HAVCR1, SLC6A17, NIM1K, GNRHR, UMOD, AZGP1, DRICH1, OR10A2, PEAR1, MYBPHL, NOTO, CARD14, CHRND, CHRNG, FAM180B, KLRK1, BSND, MYRF, ZNF208, SELPLG, PDZD9, SLC25A45, CUBN, KIAA2012, KCNE4,
TTPA, DLX4, LACTBL1, SYCE3, C1GALT1C1L, TCN1, CRYGA, OXT, ATOH1, FSCN3, POSTN, GCKR, CCL5, GJB5, GJB1, MTTP, LYVE1, ASB14, NEU4, PBOV1, TGFB3, SLC9C2, SUSD2, BIRC3, VSX1,
NHERF4, ZNF527, CCER2, ADGRG3, RHCE, HEY1, TMEM40, XKR7, SDR16C5, CSF1, ZNF475, GPR87, TIMD4, ROPN1L, TMOD4, DEFB108B, C1orf202, SERTM2, H3C4, CFAP100, TAFA3, PLPP4, DNAAF8, GGTA1, FYB1,
STYXL2, NFIX, GNGT2, ALG10B, SAA4, FOXI3, GGTLC2, ACOT1, EFHB, CPED1, SCARA5, CIMIP2B, COL19A1, NTRK1, ZMAT1, SIX3, TMPRSS11D, SLFN11, FOXD1, SLC35D3, ZFP28, CFAP45, LEF1, NPNT, CACNA1S,
ARHGAP9, CKM, COL6A6, GOLGA6L4, TSGA10IP, TNFRSF19, CRLF2, VIT, ABCC3, GALR3, MAPK8IP2, SLC24A5, PRSS53, SLC17A8, BEAN1, FCN3, GABRD, CPZ, FAIM2, CABP7, MAEL, FADS6, CTSO, CD8B, SLC8A3,
GCM2, CDH22, PXT1, IDI2, ADGRD1, POTEF, SLC30A10, DUSP26, BAIAP3, CHIT1, LRRIQ3, TMEM139, WFDC1, DRD3, TMEM204, ABTB1, IRGM, SLC47A2, SLC6A12, OR7E24, CCDC183, GRK7, RSAD2, HHAT, GTF2A1L,
ZCCHC18, COL17A1, GABRB1, NXNL1, AMIGO1, SV2C, CYS1, VPREB3, LHX6, PCDHGA11, CYP4B1, AMPD1, IQSEC3, GCNT7, GPD1, ICAM5, LPO, POPDC2, PLA2G10, NR4A3, UFSP1, CYP27B1, SPX, RNF39, ITIH4,
THEMIS, ARHGEF25, ZNF804A, TP53INP2, GSDMA, OR4M2, OR51I2, SYP, C1orf185, MEIS1, FRMPD1, TTC34, SERPINB7, ADRA1B, INSL3, DNAJB7, MMEL1, CCDC170, GCNT3, LAG3, TMEM132E, KCNK13, KCNN3, MAP1LC3B2, SENP3,
NACC1, TRPC1, BTBD2, ALG9, RHBDL2, NOL3, PCP4L1, GDPD4, SLC25A46, TPH2, COL8A2, AKR1C1, ANTXR2, MGRN1, PPHLN1, RNF212, H4C2, GCNT2, RHBDD2, TTC4, BAX, TRAPPC13, PSMB1, PPAN, RNF24,
AKIP1, CBX6, GLMN, FEN1, BRIP1, MKRN2, ZNF559, PDZD4, TCF7L1, DGAT1, N4BP1, SYS1, TMEM116, GLOD4, KIF4A, NOL10, TRIM5, COPRS, IRF2BPL, SORL1, NEK2, FUT1, ENAH, H4C8, HMCN1,
DNAJC5, GFUS, CTPS1, SWT1, PRPF8, TRIM16, JARID2, CNTN1, NAPEPLD, TMEM129, EPHX1

Decreased expression (130):
- ZFP62 (ZFP62 zinc finger protein)
- H2BC4 (H2B clustered histone 4)
- NANOS1 (nanos C2HC-type zinc finger 1)
- SLIT1 (slit guidance ligand 1)
- FOS (Fos proto-oncogene, AP-1 transcription factor subunit)
- ELOF1 (elongation factor 1)
- DUSP5 (dual specificity phosphatase 5)
- FAM13C (family with sequence similarity 13 member C)
- ZNF431 (zinc finger protein 431)
- MEMO1 (mediator of cell motility 1)
- MARCHF5 (membrane associated ring-CH-type finger 5)
- ADSS1 (adenylosuccinate synthase 1)
- OXLD1 (oxidoreductase like domain containing 1)
- INSIG1 (insulin induced gene 1)
- HSF5 (heat shock transcription factor 5)
- MYO18B (myosin XVIIIB)
- C1orf167 (chromosome 1 open reading frame 167)
- AHSG (alpha 2-HS glycoprotein)
- LPAR6 (lysophosphatidic acid receptor 6)
- TICAM2 (TIR domain containing adaptor molecule 2)
- UAP1L1 (UDP-N-acetylglucosamine pyrophosphorylase 1 like 1)
- SYTL5 (synaptotagmin like 5)
- NPSR1 (neuropeptide S receptor 1)
- SPDYE18 (speedy/RINGO cell cycle regulator family member E18)
- DCST2 (DC-STAMP domain containing 2)
- FLT4 (fms related receptor tyrosine kinase 4)
- NME8 (NME/NM23 family member 8)
- TRPC3 (transient receptor potential cation channel subfamily C member 3)
- PLXDC1 (plexin domain containing 1)
- PCDHB3 (protocadherin beta 3)
- ASB18 (ankyrin repeat and SOCS box containing 18)
- ASPG (asparaginase)
- SNPH (syntaphilin)
- ZNF491 (zinc finger protein 491)
- NPIPA5 (nuclear pore complex interacting protein family member A5)
- CRYAB (crystallin alpha B)
- ACCS (1-aminocyclopropane-1-carboxylate synthase homolog (inactive))
- TNFSF4 (TNF superfamily member 4)
- CACNG5 (calcium voltage-gated channel auxiliary subunit gamma 5)
- ACOX2 (acyl-CoA oxidase 2)
- PAPPA2 (pappalysin 2)
- NAALADL1 (N-acetylated alpha-linked acidic dipeptidase like 1)
- H3C1 (H3 clustered histone 1)
- BCORL1 (BCL6 corepressor like 1)
- GLRB (glycine receptor beta)
- KLK8 (kallikrein related peptidase 8)
- MROH9 (maestro heat like repeat family member 9)
- TAPBPL (TAP binding protein like)
- IGSF10 (immunoglobulin superfamily member 10)
- LDLRAD2 (low density lipoprotein receptor class A domain containing 2)
- BMI1 (BMI1 proto-oncogene, polycomb ring finger)
- SYNPO (synaptopodin)
- FNDC5 (fibronectin type III domain containing 5)
- SPARCL1 (SPARC like 1)
- CCR9 (C-C motif chemokine receptor 9)
- SMIM47 (small integral membrane protein 47)
- ERICH6 (glutamate rich 6)
- CCDC78 (coiled-coil domain containing 78)
- CBX4 (chromobox 4)
- NIPAL2 (NIPA like domain containing 2)
- MTFR2 (mitochondrial fission regulator 2)
- ZFAND2A (zinc finger AN1-type containing 2A)
- CTSC (cathepsin C)
- HSPE1 (heat shock protein family E (Hsp10) member 1)
- CPN1 (carboxypeptidase N subunit 1)
- SPR (sepiapterin reductase)
- TOP1MT (DNA topoisomerase I mitochondrial)
- PICK1 (protein interacting with PRKCA 1)
- EFNA2 (ephrin A2)
- PGP (phosphoglycolate phosphatase)
- TIAL1 (TIA1 cytotoxic granule associated RNA binding protein like 1)
- ASH2L (ASH2 like, histone lysine methyltransferase complex subunit)
- SNURF (SNRPN upstream open reading frame)
- ZNF782 (zinc finger protein 782)
- MMADHC (metabolism of cobalamin associated D)
- PRMT5 (protein arginine methyltransferase 5)
- RPS27A (ribosomal protein S27a)
- LACTB2 (lactamase beta 2)
- PPP5C (protein phosphatase 5 catalytic subunit)
- MEX3C (mex-3 RNA binding family member C)
- FRRS1 (ferric chelate reductase 1)
- TMEM87A (transmembrane protein 87A)
- CIAO2B (cytosolic iron-sulfur assembly component 2B)
- CHRM5 (cholinergic receptor muscarinic 5)
- SERP1 (stress associated endoplasmic reticulum protein 1)
- NSRP1 (nuclear speckle splicing regulatory protein 1)
- SLC27A2 (solute carrier family 27 member 2)
- SLC25A18 (solute carrier family 25 member 18)
- HGH1 (HGH1 cochaperone)
- KSR2 (kinase suppressor of ras 2)
- MCM2 (minichromosome maintenance complex component 2)
- ZNF445 (zinc finger protein 445)
- MALL (mal, T cell differentiation protein like)
- GLRA2 (glycine receptor alpha 2)
- CHLSN (cholesin)
- PNMA1 (PNMA family member 1)
- ARHGAP23 (Rho GTPase activating protein 23)
- KCNE3 (potassium voltage-gated channel subfamily E regulatory subunit 3)
- MED18 (mediator complex subunit 18)
- PISD (phosphatidylserine decarboxylase)
- ZNF417 (zinc finger protein 417)
- NOC4L (nucleolar complex associated 4 homolog)
- SATL1 (spermidine/spermine N1-acetyl transferase like 1)
- FUBP3 (far upstream element binding protein 3)
- ZNF45 (zinc finger protein 45)
- PPP1R14B (protein phosphatase 1 regulatory inhibitor subunit 14B)
- IER3IP1 (immediate early response 3 interacting protein 1)
- YWHAB (tyrosine 3-monooxygenase/tryptophan 5-monooxygenase activation protein beta)
- TRIM27 (tripartite motif containing 27)
- COX7C (cytochrome c oxidase subunit 7C)
- DAGLA (diacylglycerol lipase alpha)
- MTURN (maturin, neural progenitor differentiation regulator homolog)
- TET2 (tet methylcytosine dioxygenase 2)
- XYLT1 (xylosyltransferase 1)
- CLCN4 (Cl-/H+ antiporter 4)
- YARS2 (tyrosyl-tRNA synthetase 2)
- PREX2 (phosphatidylinositol-3,4,5-trisphosphate dependent Rac exchange factor 2)
- CYYR1 (cysteine and tyrosine rich 1)
- ICMT (isoprenylcysteine carboxyl methyltransferase)
- RNF185 (ring finger protein 185)
- ICE2 (interactor of little elongation complex ELL subunit 2)
- IL1RAPL1 (interleukin 1 receptor accessory protein like 1)
- NDUFAF4 (NADH:ubiquinone oxidoreductase complex assembly factor 4)
- ZCCHC24 (zinc finger CCHC-type containing 24)
- TMEM170B (transmembrane protein 170B)
- B3GLCT (beta 3-glucosyltransferase)
- PIK3C2A (phosphatidylinositol-4-phosphate 3-kinase catalytic subunit type 2 alpha)
- SYAP1 (synapse associated protein 1)
- ZNF142 (zinc finger protein 142)
- TUBB4A (tubulin beta 4A class IVa)

Gene list: PMF1
polyamine-modulated factor 1.  (NCBI Entrez Gene Database, 11243)
